Modules of co-essential genes from genome-wide CRISPR screens of cancer cell lines (Wainberg and others, 2021)
Organism: Homo sapiens

Module 1 (enriched for regulation of transcription by RNA polymerase II): A1BG, BRSK1, C19orf18, CGB2, COX6B2, DHDH, DNAAF3, EPN1, FCAR, GP6, ISOC2, KIR2DL1, LAIR1, LAIR2, LENG9, LILRA1, LILRA2, LILRB5, NLRP11, NLRP13, NLRP4, NLRP5, NLRP9, PEG3, PPP1R12C, PTPRH, RDH13, SHISA7, SLC27A5, SMIM17, SSC5D, TMEM150B, TMEM238, TNNI3, VN1R1, VN1R4, VSTM1, ZBTB45, ZFP28, ZIM3, ZNF132, ZNF135, ZNF160, ZNF264, ZNF28, ZNF304, ZNF324, ZNF324B, ZNF416, ZNF417, ZNF418, ZNF460, ZNF497, ZNF524, ZNF528, ZNF534, ZNF544, ZNF548, ZNF550, ZNF579, ZNF581, ZNF584, ZNF587, ZNF606, ZNF610, ZNF665, ZNF667, ZNF701, ZNF772, ZNF773, ZNF784, ZNF787, ZNF8, ZNF805, ZNF865, ZNF880, ZSCAN1, ZSCAN18, ZSCAN22, ZSCAN5A, ZSCAN5B
Module 2 (enriched for photoreceptor cell maintenance): A1CF, ACSM6, ACTA2, ADAMTS14, ADK, ADO, AGAP5, AGAP6, AGAP9, ALOX5, ANAPC16, ANK3, ANKRD22, ANTXRL, ANXA11, ANXA7, ANXA8, ANXA8L1, AP3M1, ARID5B, ASAH2, ATOH7, BICC1, C10orf10, C10orf11, C10orf128, C10orf25, C10orf35, C10orf53, C10orf54, C10orf55, CAMK2G, CDH23, CDHR1, CEP57L1, CHAT, CHST3, COL13A1, COMTD1, CSGALNACT2, CTNNA3, CXCL12, CYP17A1, DDX50, DKK1, DNAJB12, DNAJC12, DRGX, DUPD1, DUSP13, DYDC1, DYDC2, EGR2, EIF4EBP2, ERCC6, FAM13C, FAM149B1, FAM170B, FAM21A, FAM21C, FAM25G, FAM35A, FRMPD2, FUT11, FXYD4, GDF2, GPRIN2, H2AFY2, IFIT1B, IFIT5, LDB3, LIPJ, LIPM, LRRC18, LRRC20, LRRTM3, MARCH8, MAT1A, MCU, MMRN2, MORN4, MSMB, MTRNR2L5, MYOZ1, MYPN, NDST2, NEUROG3, NODAL, NPFFR1, NPY4R, NUDT13, NUTM2A, NUTM2B, OGDHL, OIT3, OPALIN, OPN4, OR13A1, PALD1, PBLD, PCBD1, PCDH15, PGBD3, PHYHIPL, PLA2G12B, PLAC9, PLAU, PPIF, PPP1R3C, PPP3CB, PRF1, PRKG1, PSAP, PTPN20B, RASGEF1A, RASSF4, RBP3, REEP3, RET, RHOBTB1, RTKN2, RUFY2, SAMD8, SEMA4G, SFTPA1, SFTPA2, SFTPD, SFXN2, SGMS1, SH2D4B, SLC16A12, SLC16A9, SLC18A3, SLC25A16, SLC29A3, SRGN, SYNPO2L, SYT15, TACR2, TBATA, TET1, TMEM254, TMEM26, TMEM72, TSPAN14, TSPAN15, TTC18, UBE2D1, UNC5B, USP54, VTI1A, ZDHHC16, ZFAND4, ZNF22, ZNF239, ZNF32, ZNF33B, ZNF365, ZNF485, ZNF488, ZNF503, ZSWIM8
Module 3 (enriched for keratin filament): ACVRL1, ADAMTS20, AGAP2, AMHR2, ANKRD33, ANO6, ANP32D, APOF, AQP2, AQP5, AQP6, ARF3, ARHGAP9, ASB8, ASIC1, ATF1, ATP5G2, ATXN7L3B, AVIL, AVPR1A, B4GALNT1, BCDIN3D, BEST3, BIN2, C12orf10, C12orf40, C12orf54, C12orf56, C1QL4, CACNB3, CALCOCO1, CBX5, CCDC184, CCDC65, CCNT1, CD63, CELA1, CERS5, CNTN1, COL2A1, COQ10A, CPNE8, CSAD, CSRNP2, CTDSP2, CYP27B1, DAZAP2, DCD, DDIT3, DDN, DGKA, DHH, DIP2B, DNAJC14, DNAJC22, DTX3, DYRK2, ENDOU, ESYT1, FAIM2, FAM186A, FAM186B, FKBP11, FMNL3, GALNT6, GDF11, GLI1, GLIPR1, GLIPR1L1, GLS2, GPD1, GPR182, GRASP, GRIP1, GTSF1, H1FNT, HDAC7, HIGD1C, HMGA2, HOXC10, HOXC11, HOXC12, HOXC4, HOXC5, HOXC6, HOXC8, HSD17B6, IGFBP6, IKZF4, IL22, IL23A, INHBC, INHBE, ITGA5, ITGA7, ITGB7, KCNC2, KCNH3, KIF5A, KRT1, KRT3, KRT4, KRT5, KRT6A, KRT6B, KRT7, KRT73, KRT74, KRT75, KRT76, KRT77, KRT78, KRT79, KRT80, KRT82, KRT83, KRT84, KRT85, KRT86, LACRT, LALBA, LARP4, LETMD1, LIMA1, LMBR1L, LRP1, LRRK2, MAP3K12, MARCH9, MBD6, MDM1, METTL21B, METTL7A, METTL7B, MIP, MSRB3, MUCL1, MYL6B, MYO1A, NAB2, NCKAP1L, NDUFA4L2, NELL2, NEUROD4, NFE2, NPFF, NR4A1, NXPH4, OR10A7, OR10AD1, OR10P1, OR2AP1, OR6C2, OR6C3, OR6C4, OR6C65, OR6C75, OR8S1, OR9K2, ORMDL2, OS9, PAN2, PCED1B, PDE1B, PFKM, PHC1, PIP4K2C, PMEL, POU6F1, PPM1H, PPP1R1A, PRICKLE1, PRKAG1, PRPF40B, PRPH, PTPRB, PUS7L, R3HDM2, RAPGEF3, RBMS2, RDH16, RDH5, RHEBL1, RND1, RNF41, SCN8A, SDR9C7, SHMT2, SLC16A7, SLC26A10, SLC38A4, SLC39A5, SLC4A8, SMAGP, SOAT2, SP7, SPATS2, SPRYD3, SPRYD4, STAC3, STAT6, SUOX, TARBP2, TBC1D30, TENC1, TESPA1, TMBIM6, TMEM106C, TMEM117, TMEM19, TMEM194A, TMEM5, TMPRSS12, TSPAN31, TUBA1A, VDR, WNT1, WNT10B, XRCC6BP1, YAF2, ZBTB39, ZNF385A, ZNF641, ZNF740
Module 4 (enriched for steroid metabolic process): ACBD5, AKR1C1, AKR1C2, AKR1C3, AKR1C4, AKR1E2, ANKRD16, ANKRD30A, APBB1IP, ARHGAP12, ARHGAP21, ARL5B, ARMC3, ARMC4, ASB13, BEND7, C10orf113, C10orf126, CACNB2, CALML3, CALML5, CAMK1D, CASC10, CCDC3, CCDC7, CCNY, CDNF, CELF2, CREM, CTAGE15, CUBN, DCLRE1C, DHTKD1, DNAJC1, EBLN1, ECHDC3, ENKUR, FAM107B, FAM171A1, FAM188A, FBXO18, FZD8, GAD2, GJD4, GPR158, IL15RA, IL2RA, ITGA8, ITIH2, KIAA1217, KIAA1462, KIF5B, LYZL1, MAP3K8, MKX, MLLT10, MPP7, MRC1, MSRB2, MTRNR2L7, MYO3A, NET1, NMT2, NRP1, NUDT5, OLAH, OTUD1, PHYH, PIP4K2A, PLXDC2, PRKCQ, PRPF18, PRTFDC1, PTCHD3, PTER, PTF1A, RSU1, SEC61A2, SFMBT2, SKIDA1, SPAG6, ST8SIA6, SUV39H2, SVIL, THNSL1, TMEM236, TRDMT1, TUBAL3, UCMA, ZNF248, ZNF25, ZNF33A, ZNF37A, ZNF438
Module 5 (enriched for positive regulation of Rho protein signal transduction): ACOT12, ACTBL2, ADAMTS6, ANKRD31, ANKRD34B, ANKRD55, ARHGEF28, ARL15, ARSB, ARSK, ATG10, ATP6AP1L, BHMT, BHMT2, C5orf64, CAMK4, CAST, CCNO, CD180, CDC20B, CDH12, CMYA5, CRHBP, DDX4, DEPDC1B, DMGDH, DTWD2, ELL2, ELOVL7, ERAP2, ERBB2IP, ESM1, F2R, F2RL1, F2RL2, FAM151B, FAM159B, FAM169A, FAM81B, FST, GAPT, GIN1, GPBP1, GPR150, GPR98, GPX8, GZMK, HAPLN1, HSPB3, HTR1A, IL31RA, IL6ST, IQGAP2, ITGA1, ITGA2, JMY, LYSMD3, MAP1B, MAP3K1, MARVELD2, MAST4, MCCC2, MCIDAS, MIER3, MOCS2, MTX3, NAIP, NDUFAF2, NDUFS4, NLN, PAPD4, PJA2, PLK2, POLK, PPAP2A, PRR16, PTCD2, RAB3C, RASGRF2, RGS7BP, RNF180, SERF1A, SETD9, SGTB, SLC30A5, SLC38A9, SLCO4C1, SMIM15, SNX18, SPATA9, SPZ1, TAF9, THBS4, TRIM23, TRIM36, ZFYVE16, ZNF474, ZSWIM6
Module 6 (enriched for male meiosis I): A4GALT, ACR, ADM2, ANKRD54, APOBEC3A, APOBEC3D, APOBEC3G, APOL1, APOL5, ARHGAP8, ARSA, ATP5L2, BAIAP2L2, BIK, C22orf23, C22orf46, CACNA1I, CBX6, CBX7, CBY1, CERK, CHADL, CHKB, CPT1B, CRELD2, CSDC2, CYB5R3, CYTH4, DENND6B, DESI1, DMC1, DNAJB7, DNAL4, EFCAB6, FAM19A5, FBLN1, FOXRED2, GATSL3, HDAC10, HMOX1, HORMAD2, JOSD1, KCTD17, KDELR3, KIAA0930, KLHDC7B, LDOC1L, LGALS2, LMF2, MAPK11, MAPK12, MB, MCHR1, MEI1, MGAT3, MICALL1, MIOX, MKL1, MLC1, MOV10L1, MPPED1, NAGA, NFAM1, PACSIN2, PHF21B, PICK1, PKDREJ, PMM1, PNPLA3, PNPLA5, POLDIP3, PPP6R2, PRR5, RABL2B, RAC2, RFPL3, SBF1, SCUBE1, SEC14L6, SELO, SEPT3, SERHL2, SH3BP1, SLC16A8, SLC25A17, SLC5A1, SMDT1, SULT4A1, SUN2, SYCE3, SYNGR1, TAB1, TBC1D22A, TCF20, TEF, TEX33, TNFRSF13C, TNRC6B, TRIOBP, TRMU, TSPO, TTC38, TTLL12, TYMP, UPK3A, WBP2NL, XPNPEP3
Module 7 (enriched for desmosome): ABHD3, ACAA2, ALPK2, ANKRD29, AQP4, ASXL3, ATP8B1, B4GALT6, BOD1L2, C18orf32, C18orf54, C18orf8, CABLES1, CABYR, CCBE1, CCDC102B, CCDC11, CCDC178, CCDC68, CD226, CDH19, CDH20, CDH7, CELF4, CHST9, CPLX4, CTAGE1, CTIF, DCC, DSC1, DSC3, DSEL, DSG1, DSG2, DSG3, DSG4, DTNA, DYM, DYNAP, ELAC1, ESCO1, FAM69C, FHOD3, GALNT1, GAREM, HDHD2, HMSD, HRH4, IMPACT, KATNAL2, KCTD1, KIAA1328, KLHL14, LAMA3, LIPG, LMAN1, LOXHD1, MAPK4, MAPRE2, MBP, ME2, MEP1B, MEX3C, MOCOS, MRO, MYO5B, NEDD4L, NFATC1, OSBPL1A, PARD6G, PIAS2, PIGN, PQLC1, PSMA8, PSTPIP2, RAB27B, RAX, RBFA, RIOK3, RIT2, RNF125, RNF138, RNF165, ROCK1, SALL3, SERPINB10, SERPINB12, SERPINB2, SERPINB3, SERPINB5, SERPINB7, SERPINB8, SETBP1, SIGLEC15, SLC14A1, SLC14A2, SLC25A52, SMAD2, SMIM21, ST8SIA3, ST8SIA5, STARD6, SYT4, TAF4B, TCEB3B, TCEB3CL, TCEB3CL2, TCF4, TMEM241, TMX3, TPGS2, TTC39C, TTR, ZADH2, ZBTB7C, ZCCHC2, ZNF396, ZNF397, ZNF521, ZSCAN30
Module 8 (enriched for structural constituent of nuclear pore): AAAS, AHCTF1, CDCA3, CLCC1, KPNA2, NDC1, NUP133, NUP153, NUP160, NUP188, NUP205, NUP35, NUP37, NUP43, NUP50, NUP85, NUP98, NUPL2, POM121, POM121C, RANBP1, SENP2, SMPD4, TARDBP, TMEM201
Module 9 (enriched for dynein light intermediate chain binding): AACS, ABCB9, ACACB, ACADS, BCL7A, BRI3BP, C12orf43, C12orf65, CAMKK2, CCDC42B, CCDC62, CDK2AP1, CHST11, CLIP1, COX6A1, DIABLO, DNAH10, FAM101A, FAM109A, FBXO21, HCAR1, HCAR3, HIP1R, HPD, IL31, KSR2, LRRC43, MAPKAPK5, MORN3, MPHOSPH9, MSI1, NOS1, OAS3, OASL, OGFOD2, ORAI1, P2RX4, P2RX7, PITPNM2, PLA2G1B, PSMD9, RASAL1, RHOF, RILPL1, RILPL2, RITA1, RNF34, RPH3A, SDSL, SIRT4, SLC8B1, SRRM4, STX2, TAOK3, TBX5, TCTN1, TMEM116, TMEM120B, TMEM132B, TMEM233, TRAFD1, UBE3B, WDR66, ZNF664
Module 10 (enriched for odorant binding): ABHD10, ABTB1, ADCY5, ADPRH, ALCAM, ALDH1L1, ARHGAP31, ARL13B, ARL6, BBX, BOC, BTLA, C3orf27, C3orf52, CASR, CBLB, CCDC14, CCDC37, CCDC80, CD200, CD200R1, CD200R1L, CD47, CD80, CD86, CD96, CDV3, CEP97, CFAP44, CLDND1, CMSS1, COL8A1, CPOX, DCBLD2, DNAJB8, DPPA4, DRD3, DTX3L, DZIP3, EFCAB12, EPHA6, FAM162A, FILIP1L, FSTL1, GCSAM, GPR128, GPR15, GRAMD1C, GSK3B, GUCA1C, HCLS1, HMCES, HSPBAP1, IFT57, ILDR1, IMPG2, IQCB1, KIAA1257, KIAA1407, KIAA2018, KPNA1, LNP1, LSAMP, MAATS1, MBD4, MINA, MRAS, MTRNR2L8, MYH15, NIT2, NPHP3, NSUN3, NXPE3, OR5AC2, OR5H1, OR5H14, OR5H2, OR5H6, OR5K1, OR5K3, OR5K4, PAQR9, PARP14, PARP15, PCNP, PLCXD2, PLXNA1, POGLUT1, PROS1, QTRTD1, RETNLB, RHO, SENP7, SIDT1, SLC15A2, SLC35A5, SLC41A3, SLC9C1, ST3GAL6, STX19, STXBP5L, TAGLN3, TBC1D23, TIGIT, TMEM45A, TMPRSS7, TPRA1, TXNRD3NB, UPK1B, WDR5B, ZBED2, ZBTB38, ZNF80, ZPLD1
Module 11: AADACL2, ACTRT3, ARL14, B3GNT5, BCHE, C3orf80, CLDN11, DVL3, EHHADH, EIF5A2, ERICH6, FAM131A, GHSR, GPR160, HTR3D, IGSF10, KLF7, LRRC31, LRRC34, LRRIQ4, MFSD1, NCEH1, NDUFB5, NLGN1, PHC3, PLD1, PPM1L, SAMD7, SCHIP1, SELT, SERPINI1, SERPINI2, SI, SKIL, SLC2A2, SLC7A14, SLITRK3, VEPH1, VWA5B2
Module 12 (enriched for U2-type catalytic step 2 spliceosome): CCDC12, CCDC130, CDC40, CFAP20, CLASRP, CRIPT, CWC25, CWF19L1, CWF19L2, DGCR14, DHX35, FRA10AC1, GPATCH1, LENG1, NSRP1, PPIE, PPIL1, SNRNP40, WDR83
Module 13 (enriched for cell junction): ACAP3, AGMAT, AGRN, AGTRAP, AJAP1, ANKRD65, ARHGEF16, ATAD3C, C1orf159, C1orf86, CALML6, CASP9, CCDC27, CCNL2, CPTP, DFFB, DVL1, FAM132A, FAM213B, GABRD, HES3, HES4, ISG15, KCNAB2, KLHL17, LRRC47, MIB2, MMEL1, MMP23B, MORN1, MXRA8, PANK4, PARK7, PLEKHG5, PRDM16, PRKCZ, PYCRL, RNF223, SAMD11, SCNN1D, SDF4, SKI, SLC35E2B, SMIM1, TAS1R3, TMEM240, TMEM52, TMEM88B, TNFRSF18, TNFRSF4, TP73, TPRG1L, TTLL10, VAMP3, VWA1, WRAP73
Module 14 (enriched for outflow tract morphogenesis): AADAT, ALB, ASIC5, CBR4, ETFDH, GALNTL6, GLRA3, HAND2, IL15, KLHL2, MAP9, MTNR1A, NPY1R, SFRP2, SPATA4, TLR2, TMEM192, VEGFC
Module 15 (enriched for transmembrane receptor protein tyrosine kinase activity): AAED1, AGTPBP1, ALDH1A1, AUH, BARX1, BICD2, C9orf129, C9orf153, C9orf3, C9orf43, C9orf47, C9orf57, C9orf64, CDC14B, CDK20, CKS2, CTSV, DAPK1, DIRAS2, ECM2, ERCC6L2, FAM120A, FAM189A2, FBP1, FBP2, FGD3, FOXB2, FOXE1, FRRS1L, GADD45G, GAS1, GNA14, GOLM1, HIATL1, HSD17B3, IDNK, KIF27, MSANTD3, MUSK, NFIL3, NTRK2, NUTM2G, NXNL2, OGN, OMD, PHF2, PSAT1, PTBP3, RASEF, ROR2, S1PR3, SEMA4D, SHC3, SLC28A3, SPATA31D1, SPATA31E1, TSTD2, WDR31, ZNF169, ZNF510, ZNF782
Module 16 (enriched for clathrin-dependent endocytosis): AAGAB, AGFG1, ANKH, AP2A1, AP2A2, AP2B1, AP2M1, AP2S1, C10orf88, C15orf57, CCDC115, CLTC, DNM2, FCHO2, NCOA4, PICALM, PPP6C, RAB5C, SLC11A2, STEAP3, TFRC, TMEM199, VPS8, WDR7
Module 17: AAK1, ABHD1, ACTG2, AHSA2, ALMS1, ANKRD53, ANXA4, ARHGAP25, ATOH8, ATP6V1B1, BMP10, C2orf16, C2orf42, C2orf68, C2orf73, C2orf78, CAPG, CCDC104, CCDC85A, CCDC88A, CLEC4F, CLHC1, CNRIP1, COMMD1, CYP26B1, DOK1, DQX1, DYSF, EGR4, ELMOD3, EML6, EMX1, ERLEC1, EVA1A, EXOC6B, FIGLA, FSHR, GALM, GCFC2, GGCX, GKN1, GKN2, GMCL1, GNLY, GPR75, HEATR5B, HNRNPLL, KRCC1, LBX2, LOXL3, LRRTM4, M1AP, MCEE, MCFD2, MOB1A, NAT8, NOTO, OTX1, OXER1, PAIP2B, PLGLB2, PRADC1, PROKR1, PUS10, REEP1, REG1B, REG3G, RETSAT, RNF103, SEMA4F, SFTPB, SFXN5, SH2D6, SLC4A5, SLC9B1, SMYD1, SPR, ST3GAL5, TACR1, TCF7L1, TET3, TEX261, TEX37, TGFA, TGOLN2, THNSL2, TLX2, TMEM150A, TMEM17, TMSB10, TRABD2A, TTC31, VAMP8, VAX2, WBP1, WDPCP, WDR54, ZNF512
Module 18: AAMDC, ACER3, ANKRD42, ARHGEF17, ARRB1, B3GNT6, C11orf70, CAPN5, CCDC81, CCDC89, CHRDL2, COA4, CREBZF, CTTN, CXCR5, DNAJB13, FAM168A, FCHSD2, FOLR1, FOLR2, FZD4, GDPD4, GDPD5, HEPHL1, IL18BP, KCNE3, KCTD14, KCTD21, KDM4D, KRTAP5-9, LRRC32, MAP6, MOGAT2, MYO7A, NEU3, OMP, P2RY2, P2RY6, P4HA3, PAAF1, PAK1, PDE2A, PGM2L1, PLEKHB1, RELT, RNF121, RNF169, SERPINH1, STARD10, TENM4, THRSP, TPBGL, TSKU, TYR, UCP2, UCP3, USP35, WNT11, XRRA1
Module 19 (enriched for ribosomal large subunit biogenesis): AAMP, ABCF1, DDX21, DDX31, DNAJC21, GNL1, HSPA14, PA2G4, SURF6, UBA52, ZNF574, ZNF622
Module 20 (enriched for postsynaptic density membrane): AANAT, AATK, ABCA8, AFMID, ASPSCR1, BAIAP2, BCAS3, BTBD17, C17orf62, C17orf77, C17orf80, CACNG1, CACNG4, CACNG5, CANT1, CARD14, CASKIN2, CBX2, CCDC137, CD300A, CD300E, CD300LD, CD300LF, CDK3, CDR2L, CPSF4L, CYGB, CYTH1, DCXR, DNAI2, EFCAB3, ENDOV, ENGASE, ENPP7, ENTHD2, EVPL, FADS6, FAM195B, FBF1, FOXJ1, FSCN2, GALK1, GALR2, GPR142, GPRC5C, GRIN2C, H3F3B, HID1, HN1, ITGB4, KCNJ2, KCTD2, KIF19, LGALS3BP, LIMD2, LRRC45, MAFG, MARCH10, METTL23, MFSD11, MIF4GD, MKS1, MPO, MRC2, MXRA7, MYADML2, NARF, NAT9, NT5C, OTOP2, OXLD1, P4HB, PPP1R27, PRCD, PRKCA, PRR29, PTRH2, PYCR1, RAB37, RAC3, RBFOX3, RFNG, RHBDF2, RNF213, SCN4A, SDK2, SECTM1, SGSH, SLC25A10, SLC38A10, SLC39A11, SLC9A3R1, SMIM5, SPHK1, SSTR2, ST6GALNAC1, ST6GALNAC2, STRADA, SYNGR2, TBX2, TEX19, TIMP2, TMC8, TMEM104, TMEM105, TMEM235, TNRC6C, TRIM47, TRIM65, TTYH2, UBE2O, UNK, USH1G, USP32, WBP2, ZACN
Module 21 (enriched for interstrand cross-link repair): AAR2, CD2BP2, EME1, MUS81, NCDN, SAMD14, SLX1A, SLX4
Module 22: AARD, ADHFE1, ANGPT1, ANKRD46, ANXA13, ARFGEF1, ASPH, ATAD2, ATP6V0D2, AZIN1, BAALC, BHLHE22, C8orf22, C8orf34, C8orf37, C8orf44, C8orf46, C8orf76, C8orf88, CA13, CA2, CA3, CA8, CALB1, CDH17, CDK5, CEBPD, CHCHD7, CHMP4C, CLVS1, CNBD1, CNGB3, COL14A1, COLEC10, CPA6, CPNE3, CPQ, CRH, CSMD3, CSPP1, CTHRC1, CYP7A1, DCAF4L2, DCSTAMP, DECR1, DEPTOR, DERL1, DNAJC5B, DPYS, DSTN, E2F5, EBAG9, EFCAB1, ENPP2, ERICH5, ESRP1, FABP12, FABP4, FAM110B, FAM83A, FAM84B, FAM91A1, FBXO32, FBXO43, FER1L6, GDAP1, GDF6, GEM, GGH, HAS2, HEY1, HNF4G, HRSP12, IL7, IMPA1, IMPAD1, KCNB2, KCNQ3, KCNS2, KCNV1, KIAA0196, KLF10, KLHL38, LACTB2, LAPTM4B, LRP12, LRRCC1, LY96, LYN, LYPLA1, MATN2, MCMDC2, MMP16, MOS, MTFR1, MTSS1, NCALD, NCOA2, NECAB1, NIPAL2, NKAIN3, NOV, NPBWR1, NSMAF, NTAN1, ODF1, OPRK1, OSR2, OXR1, PAG1, PDE7A, PDP1, PENK, PI15, PKIA, PMP2, PRDM14, PREX2, PXDNL, RAB2A, RAD54B, RALYL, RGS22, RIMS2, RIPK2, RNF139, RNF19A, RP1, RRM2B, RSPO2, RUNX1T1, SAMD12, SBSPON, SDC2, SDCBP, SDR16C5, SGK3, SLC22A4, SLC26A7, SLC30A8, SLC7A13, SLCO5A1, SNTB1, SNTG1, SNX16, SPIDR, SQLE, ST18, STAU2, STK3, STMN2, SULF1, SYBU, TBC1D31, TCEA1, TMEM55A, TMEM64, TMEM65, TMEM67, TMEM68, TMEM70, TMEM74, TNFRSF11B, TOX, TP53INP1, TPD52, TRAM1, TRIM55, TRMT12, TRPA1, TTPA, UBE2V2, UBE2W, VCPIP1, WDYHV1, XKR4, XKR9, ZBTB10, ZC2HC1A, ZFAND1, ZFHX4, ZFPM2, ZHX1, ZHX2, ZNF572, ZNF704, ZNF706
Module 23 (enriched for structural constituent of nuclear pore): AARS, ATP6V0D1, BANP, CDT1, CENPT, CFDP1, CIAPIN1, CIRH1A, COG4, CTCF, DHX38, EXOSC6, FAM96B, GINS2, GINS3, KARS, NIP7, NUDT21, NUP93, NUTF2, ORC6, POLR2C, SF3B3, SLC7A6OS, TANGO6, TERF2, VPS4B, ZC3H18
Module 24 (enriched for mitochondrial small ribosomal subunit): AARS2, AURKAIP1, BCS1L, C10orf2, C1QBP, CARS2, COA6, COA7, COX10, COX4I1, COX5B, COX6C, COX7C, CYC1, DAP3, DARS2, DDX28, DHX30, EARS2, ERAL1, FARS2, FASTKD5, FTSJ2, GADD45GIP1, GATC, GFM1, GFM2, GRSF1, GTPBP10, GTPBP8, HARS2, ICT1, KIAA0391, LARS2, LRPPRC, MALSU1, MARS2, METTL17, MIPEP, MRPL10, MRPL11, MRPL12, MRPL13, MRPL14, MRPL15, MRPL16, MRPL17, MRPL18, MRPL19, MRPL2, MRPL20, MRPL21, MRPL22, MRPL23, MRPL27, MRPL28, MRPL3, MRPL30, MRPL32, MRPL33, MRPL34, MRPL35, MRPL36, MRPL37, MRPL38, MRPL39, MRPL4, MRPL40, MRPL41, MRPL42, MRPL43, MRPL44, MRPL45, MRPL46, MRPL47, MRPL48, MRPL49, MRPL50, MRPL51, MRPL53, MRPL54, MRPL55, MRPL57, MRPL9, MRPS10, MRPS11, MRPS12, MRPS14, MRPS15, MRPS16, MRPS17, MRPS18A, MRPS18B, MRPS18C, MRPS2, MRPS21, MRPS22, MRPS23, MRPS24, MRPS25, MRPS26, MRPS27, MRPS28, MRPS30, MRPS31, MRPS33, MRPS34, MRPS35, MRPS5, MRPS6, MRPS7, MRPS9, MTERF3, MTERF4, MTFMT, MTG1, MTG2, MTPAP, NARS2, NDUFA11, NDUFA8, NDUFAF1, NDUFB10, NDUFB3, NDUFB8, NDUFC1, NDUFC2, NDUFS1, NDUFS2, NDUFS5, NDUFS7, NDUFS8, NDUFV2, NGRN, NSUN4, PARS2, PET112, PET117, PNPT1, POLG, POLG2, POLRMT, PTCD1, PTCD3, QRSL1, RARS2, RNMTL1, RPUSD3, RPUSD4, SARS2, SLC25A26, SSBP1, SUPV3L1, TARS2, TFAM, TFB1M, TFB2M, TIMMDC1, TRMT10C, TRUB2, TUFM, UQCR10, UQCRB, UQCRC1, UQCRC2, UQCRFS1, VARS2, WARS2, WBSCR16, YARS2
Module 25 (enriched for intermediate filament): AARSD1, ACBD4, ADAM11, AOC2, AOC3, ARL4D, ARL5C, ASB16, C17orf104, C17orf105, C17orf96, CACNB1, CCDC43, CCR10, CCR7, CD300LG, CISD3, CNTD1, CNTNAP1, CRHR1, CSF3, DBF4B, DCAKD, DUSP3, EZH1, FKBP10, FMNL1, G6PC, G6PC3, GAS2L2, GAST, GFAP, GHDC, GJD3, GRN, GSDMB, HAP1, HEXIM2, HSD17B1, HSPB9, IFI35, IGFBP4, JUP, KCNH4, KLHL10, KLHL11, KRT10, KRT12, KRT15, KRT16, KRT19, KRT20, KRT23, KRT24, KRT25, KRT26, KRT27, KRT28, KRT31, KRT33B, KRT9, KRTAP1-4, KRTAP2-2, KRTAP2-4, KRTAP4-11, KRTAP4-2, KRTAP4-3, KRTAP4-4, KRTAP4-7, KRTAP4-8, KRTAP9-8, LASP1, LEPREL4, LRRC3C, MEOX1, MPP3, NBR1, NKIRAS2, NT5C3B, PCGF2, PGAP3, PPP1R1B, PTGES3L, RDM1, RND2, RUNDC1, RUNDC3A, SCRN2, SOST, SPATA32, SPPL2C, SRCIN1, STAT5A, STAT5B, STH, TBKBP1, TCAP, TMEM101, TMEM106A, TMUB2, TUBG2, VAT1, WNK4, ZPBP2
Module 26 (enriched for phosphatidylethanolamine acyl-chain remodeling): ABCB10, ADAL, ALDH1A2, AP4E1, APBA2, AQP9, ARHGAP11A, ARHGAP11B, ARPP19, ATP10A, AVEN, BAHD1, BLOC1S6, BMF, BNIP2, C15orf43, C15orf52, C15orf53, C15orf54, C15orf56, C15orf57, C15orf62, CAPN3, CASC4, CATSPER2, CCNDBP1, CCPG1, CHAC1, CHRFAM7A, CHRM5, CHRNA7, CKMT1B, CXADR, CYP19A1, DEXI, DISP2, DLL4, DMXL2, DUOX1, DUOX2, DUOXA1, DUOXA2, EID1, ELL3, EPB42, EXD1, FAM227B, FAN1, FBN1, FBXL22, FMN1, FRMD5, FSIP1, GABRA5, GABRB3, GANC, GATM, GCHFR, GJD2, GLDN, GNB5, GOLGA6B, GOLGA6L1, GOLGA6L6, GOLGA8B, GOLGA8H, GOLGA8K, GOLGA8M, GOLGA8R, GPR176, GREM1, HDC, HERC2, IGDCC3, ITPKA, JMJD7, KATNBL1, KNSTRN, LIPC, LPCAT4, LTK, MAP1A, MAPKBP1, MKRN3, MTMR10, MYO5A, MYO5C, MYZAP, NDN, NIPA2, NPAP1, NUSAP1, NUTM1, OCA2, OTUD7A, PAK6, PDIA3, PGBD4, PIGB, PIGH, PLA2G4B, PLA2G4D, PLA2G4E, PLA2G4F, PLCB2, PLEKHO2, PPIB, PPIP5K1, PPP1R14D, PYGO1, RASGRP1, RASL12, RMDN3, RNF145, RORA, RPUSD2, RYR3, SCG5, SEMA6D, SERF2, SERINC4, SHC4, SLC12A6, SLC24A5, SLC27A2, SLC28A2, SLC30A4, SNURF, SNX22, SORD, SPESP1, SPINT1, SPPL2A, SPTBN5, SQRDL, STARD9, STRC, TEX9, TGM5, THBS1, TLN2, TMCO5A, TMEM62, TMEM87A, TNFAIP8L3, TPM1, TRIM69, TRIP4, TRPM1, TTBK2, TYRO3, UBR1, USP50, WDR76, WHAMM, ZNF280D, ZNF609, ZSCAN29
Module 27 (enriched for canonical glycolysis): AASDHPPT, ACACA, AGPAT6, CERS6, CHP1, FASN, GPI, HK2, HLCS, PCGF1, PFKP, PGP, TMEM120B, TMEM189, VKORC1L1
Module 28 (enriched for negative regulation of endothelial cell proliferation): AASS, AGBL3, ANKRD7, ARF5, ASZ1, AZGP1, CADPS2, CAV1, CAV2, CFTR, CLDN15, CNPY4, CPA1, CPED1, CTTNBP2, FBXO24, FOXP2, FSCN3, GRM8, HBP1, IFRD1, IFT22, IMMP2L, KCND2, LAMB1, LRRN3, MOGAT3, NRCAM, PPP1R3A, RNF148, SLC26A5, ST7, TES, THAP5, TSGA13, TSPAN12, WNT16, WNT2
Module 29 (enriched for U2-type catalytic step 2 spliceosome): AATF, CDC6, DHX8, EIF4A3, ETF1, KPNB1, NHP2L1, POLR2A, PSMA6, PSMB3, PSMD11, PSMD3, PSMD7, RPL19, RPL23, RPL23A, RPL27, SMU1, SNRPD1, SNRPF, SUPT6H, ZNF207, ZNF830
Module 30 (enriched for negative regulation of blood pressure): ABAT, ACSBG1, DRD3, LCMT2, LCTL, RPUSD2, TRIM2
Module 31: ABCA1, AK1, AK8, ALDH1A1, ASB6, C9orf16, C9orf43, CCBL1, CERCAM, CIZ1, DFNB31, FAM73B, GOLGA2, GPR21, HSDL2, KIAA0368, KIF12, KIF27, LCN8, LRSAM1, MAMDC2, NIPSNAP3B, NTMT1, OBP2A, OR1J4, OR1L8, OR1N2, PALM2, PAPPA, PHF19, PIP5KL1, PKN3, PPAPDC3, PTBP3, PTGES2, RABEPK, SARDH, SH2D3C, SNX30, SPTAN1, TOR1B, UCK1, USP20, WDR38, ZBTB34, ZBTB43, ZBTB6, ZDHHC12, ZNF782, ZNF79
Module 32 (enriched for structural constituent of eye lens): ABCB6, ACADL, ADAM23, C2orf80, CPO, CRYGA, CRYGB, CRYGC, CTLA4, CXCR2, FAM134A, FBXO36, IDH1, LANCL1, MARCH4, PTH2R, SPAG16, TMBIM1, TMEM194B, TMEM237, TNP1, TRAK2, VIL1
Module 33 (enriched for embryonic skeletal system morphogenesis): ABCA13, ABCB5, ADCY1, ADCYAP1R1, AEBP1, AGMO, AGR2, AGR3, AMPH, AMZ1, AVL9, BBS9, BLVRA, BMPER, BZW2, C7orf31, C7orf72, CAMK2B, CBX3, CCDC126, CCM2, CCZ1B, CDCA7L, CHN2, COA1, CPVL, CRHR2, DAGLB, DBNL, DDC, DFNA5, DGKB, DPY19L1, EEPD1, ELMO1, EPDR1, EVX1, FAM126A, FAM188B, FAM221A, FERD3L, FIGNL1, FKBP14, FKBP9, GBAS, GCK, GGCT, GHRHR, GLI3, GPNMB, GRB10, GRID2IP, H2AFV, HECW1, HERPUD2, HIBADH, HOXA1, HOXA11, HOXA13, HOXA2, HOXA3, HOXA5, HOXA6, HOXA7, HOXA9, ICA1, IGFBP1, IGFBP3, INHBA, INMT, ITGB8, KBTBD2, KIAA0895, KLHL7, LANCL2, LRRC72, MEOX2, MMD2, MPLKIP, MPP6, MRPL32, MTURN, MYL7, MYO1G, NACAD, NEUROD6, NME8, NOD1, NPC1L1, NPSR1, NPY, NT5C3A, NUPR1L, OSBPL3, PDE1C, PGAM2, PHKG1, PKD1L1, POLM, POM121L12, POU6F2, PPP1R17, PRR15, PSPH, RADIL, RAMP3, RAPGEF5, RNASET2, RP9, RSPH10B2, SCIN, SCRN1, SEPT14, SFRP4, SKAP2, SLC29A4, SNX10, SOSTDC1, SP4, SP8, STEAP1B, STK17A, STK31, SUGCT, SUMF2, TBRG4, TBX20, TMED4, TMEM106B, TMEM196, TNS3, TOMM7, UBE2D4, UPP1, URGCP, VOPP1, VSTM2A, VWC2, WIPF3, ZDHHC4, ZMIZ2, ZNF713, ZNF716, ZNRF2, ZPBP
Module 34: ABCA2, ADAMTSL2, AGPAT2, AIF1L, AK1, AK8, ANGPTL2, ARRDC1, ASB6, BARHL1, BRD3, C8G, C9orf116, C9orf142, C9orf16, C9orf172, C9orf173, C9orf50, C9orf69, C9orf9, CACFD1, CACNA1B, CAMSAP1, CARD9, CCBL1, CCDC183, CEL, CERCAM, CIZ1, CLIC3, CYSRT1, DBH, DNM1, DPH7, DPP7, EGFL7, EHMT1, ENTPD2, EXD3, FAM163B, FAM166A, FAM69B, FAM73B, FAM78A, FBXW5, FCN2, FNBP1, FUBP3, FUT7, GBGT1, GLT6D1, GOLGA2, GPSM1, GRIN1, LAMC3, LCN1, LCN10, LCN12, LCN15, LCN2, LCN6, LCN8, LCNL1, LHX3, LRRC26, LRRC8A, LRSAM1, MAMDC4, MAN1B1, NACC2, NOTCH1, NOXA1, NPDC1, NRARP, NSMF, NTMT1, NTNG2, OBP2A, ODF2, OR1J2, OR1J4, OR1Q1, PAEP, PHPT1, PHYHD1, PIP5KL1, PKN3, PNPLA7, POMT1, PPAPDC3, PPP1R26, PTGDS, PTGES2, QRFP, QSOX2, RABL6, RALGDS, RNF208, RNF224, SAPCD2, SARDH, SDCCAG3, SETX, SH2D3C, SH3GLB2, SLC2A6, SLC34A3, SOHLH1, SPTAN1, SSNA1, STKLD1, STXBP1, SURF2, TBC1D13, TMEM141, TMEM210, TMEM8C, TOR1B, TOR4A, TUBB4B, UAP1L1, UCK1, USP20, WDR38, ZBTB43, ZDHHC12, ZMYND19, ZNF79
Module 35 (enriched for peptide antigen binding): ABHD16A, AGER, AIF1, APOM, ARMC12, ATAT1, ATF6B, ATP6V1G2, B3GALT4, BAK1, BTN2A2, C2, C4A, C6orf1, C6orf106, C6orf132, C6orf15, C6orf25, C6orf47, C6orf48, C6orf89, CCHCR1, CDSN, CFB, CLIC1, COL11A2, CPNE5, CUTA, CYP21A2, DDR1, DPCR1, EGFL8, GABBR1, GNL1, GPANK1, GPSM3, HFE, HIST1H1T, HLA-A, HLA-C, HLA-DMA, HLA-DMB, HLA-DOA, HLA-DOB, HLA-DPB1, HLA-DQB2, HLA-E, HLA-F, IP6K3, LHFPL5, LST1, LTA, LTB, LY6G5B, LY6G5C, LY6G6C, LY6G6D, LY6G6F, MCCD1, MICB, MRS2, MSH5, NCR2, NCR3, NEU1, NFKBIL1, NKAPL, NOTCH4, NRM, NUDT3, OR14J1, OR2J2, OR2J3, OR2W1, PHF1, POU5F1, PPT2, PRICKLE4, PRR3, PSMB8, PSMB9, PSORS1C1, PSORS1C2, RNF144B, RNF39, RNF5, RSPH9, SAYSD1, SFTA2, SLC44A4, STK19, SYNGAP1, TAP1, TAP2, TAPBP, TBC1D22B, TCF19, TFEB, TNXB, TREML4, TRIM10, TRIM26, VWA7, ZBTB12, ZBTB9, ZKSCAN4, ZSCAN9
Module 36 (enriched for late endosome): ABCA5, C5orf45, MND1, PCDHGB1, PCDHGC3, PHYKPL, SLC22A5, STARD4, UNC13D
Module 37 (enriched for sensory perception of smell): ABCA6, AMMECR1L, GNAL, GPR108, OR5D18, TTC31
Module 38: ABCA7, ACSBG2, AES, ALKBH7, AMH, ANKRD24, APBA3, APC2, ATCAY, ATP8B3, C19orf10, C19orf26, C19orf71, C19orf80, C3, CAPS, CATSPERD, CCL25, CD70, CELF5, CRB3, CREB3L3, CSNK1G2, DENND1C, DIRAS1, DPP9, DUS3L, EBI3, ELANE, EMR1, FCER2, FUT3, FUT5, FUT6, GADD45B, GAMT, GIPC3, GNA15, HDGFRP2, HSD11B1L, KDM4B, KISS1R, LRG1, MOB3A, MPND, MUC16, MUM1, NDUFA11, NMRK2, NRTN, OAZ1, OR7G1, P2RY11, PEX11G, PIP5K1C, PLEKHJ1, PLIN3, PLIN4, PLIN5, PLK5, PSPN, PTPRS, R3HDM4, REXO1, RFX2, S1PR4, SAFB2, SCAMP4, SEMA6B, SGTA, SH2D3A, SH3GL1, SHD, SLC25A23, SLC25A41, SLC39A3, STXBP2, TBXA2R, TCF3, THOP1, TJP3, TLE2, TMIGD2, TNFAIP8L1, TNFSF14, TRIP10, UBXN6, UQCR11, VAV1, ZFR2, ZNF554, ZNF555, ZNF556, ZNF77
Module 39 (enriched for acyl-CoA metabolic process): ABCC6, ACSM1, ACSM2A, ACSM3, ACSM5, AHSP, ANKS4B, APOBR, AQP8, ARHGAP17, ARHGAP23, ARL6IP1, ATP2A1, BCKDK, BCL7C, BFAR, BOLA2, C16orf45, C16orf54, C16orf58, C16orf92, C16orf93, CA5A, CACNG3, CARHSP1, CDR2, CHP2, CIITA, CLN3, CORO1A, CORO7, COX6A2, CTF1, DCTPP1, DNAH3, DOC2A, EEF2K, ERN2, FAM57B, FBXL19, GDE1, GDPD3, GGA2, GPR139, GPRC5B, GRIN2A, GSG1L, HIRIP3, HS3ST2, HSD3B7, IGSF6, IL21R, IL27, IL4R, INO80E, IQCK, ITGAD, ITGAL, ITGAM, ITGAX, KCTD13, KIAA0556, KIAA2013, KIF22, KNOP1, LAT, LITAF, LOC81691, LYRM1, MAPK3, MAZ, METTL22, METTL9, MPV17L, MVP, MYH11, MYLPF, NFATC2IP, NOMO1, NOMO2, NPIPA1, NPIPA5, NPIPB5, NPIPB6, NUPR1, ORAI3, OTOA, PDILT, PDZD9, PHKG2, PKD1, PLA2G10, PRKCB, PRM2, PRR14, PRRT2, PRSS53, PRSS8, PYCARD, PYDC1, QPRT, RABEP2, RNF40, SBK1, SCNN1B, SCNN1G, SEPT1, SEPT12, SEZ6L2, SH2B1, SHISA9, SLC5A11, SLC5A2, SLX1A, SMG1, SNN, SNX29, SPN, SRCAP, STX1B, SULT1A1, SULT1A2, SULT1A4, SYT17, TAOK2, TBX6, TGFB1I1, THUMPD1, TMC5, TMC7, TMEM159, TMEM219, TNFRSF17, TNP2, TP53TG3C, TRIM72, TVP23A, TXNDC11, UBFD1, USP31, VKORC1, VWA3A, XYLT1, YPEL3, ZG16, ZKSCAN2, ZNF48, ZNF629, ZNF646, ZNF688, ZNF689, ZNF747, ZNF764, ZNF768, ZNF771, ZNF785, ZNF843, ZP2
